Organism: Homo sapiens
Source: Harmonizome dataset Tahoe Therapeutics Tahoe 100M Perturbation Atlas
Set type: drug perturbation
Association: gene-drug perturbation associations by differential expression of gene following drug perturbation
Measurement: gene expression by RNA-seq

Increased expression (100):
AKAP12 FTH1 MCL1 TOP2A HSP90AB1 PYGL IGF2 EGR1 BIRC3 VMP1 TM4SF1 DENND4A PDIA3 CCL5 VIM TFPI EDIL3 HYOU1 STC1 ARHGAP26 LOC102724023 ANGPTL4 RNASEH2A MYO1E DHRS7
GBE1 DLGAP5 PRRC2C FLNA IGF2BP3 PDE4D PSMD7 NCEH1 IGFBP3 AREG CENPF TPM3 NSUN6 AXL KLF6 NFKBIA ITGA2 LAMC2 TPM4 UPP1 STAT1 PHLDA1 NNMT NR4A2 MSN
KIAA0319 RPS12 AKAP9 EHD4 PFKP BRD2 PPFIBP1 NPC1 NUP58 EIF3A CBX3 ATXN1 PPP1R15A ITGAV RAB6A ARL5B NFE2L1 SOX4 ARHGDIA MKI67 ANP32B NUMB UBE2E2 UACA PRRC2A
IL6 CHD4 SLC4A7 SLC25A37 DNAJC5 PAIP1 RPS7 GOLPH3 CENPE ARPC1B IFNAR2 GNL2 EIF5 XIAP PDXDC1 TMEM41B SKIL PDCD4 APLP2 AURKA HSPA8 SLC35F5 FOSL1 DHRSX UBR1

Decreased expression (100):
- TMSB10 (thymosin beta 10)
- HSPA5 (heat shock protein family A (Hsp70) member 5)
- ROBO2 (roundabout guidance receptor 2)
- FTL (ferritin light chain)
- GAPDH (glyceraldehyde-3-phosphate dehydrogenase)
- TXNRD1 (thioredoxin reductase 1)
- THSD4 (thrombospondin type 1 domain containing 4)
- RPL19 (ribosomal protein L19)
- EIF1 (eukaryotic translation initiation factor 1)
- RPS4Y1 (ribosomal protein S4 Y-linked 1)
- TRIO (trio Rho guanine nucleotide exchange factor)
- SLC38A2 (solute carrier family 38 member 2)
- ERBIN (erbb2 interacting protein)
- TPD52 (tumor protein D52)
- PARD3 (par-3 family cell polarity regulator)
- NRG1 (neuregulin 1)
- AP2B1 (adaptor related protein complex 2 subunit beta 1)
- CRIM1 (cysteine rich transmembrane BMP regulator 1)
- UBR5 (ubiquitin protein ligase E3 component n-recognin 5)
- DYNC1H1 (dynein cytoplasmic 1 heavy chain 1)
- RBM39 (RNA binding motif protein 39)
- MKLN1 (muskelin 1)
- DOCK4 (dedicator of cytokinesis 4)
- UBASH3B (ubiquitin associated and SH3 domain containing B)
- RERE (arginine-glutamic acid dipeptide repeats)
- PABPC1 (poly(A) binding protein cytoplasmic 1)
- SRGAP1 (SLIT-ROBO Rho GTPase activating protein 1)
- PTK2 (protein tyrosine kinase 2)
- AHNAK (AHNAK nucleoprotein)
- NQO1 (NAD(P)H quinone dehydrogenase 1)
- MLLT10 (MLLT10 histone lysine methyltransferase DOT1L cofactor)
- WDR43 (WD repeat domain 43)
- KCNQ5 (potassium voltage-gated channel subfamily Q member 5)
- ANKRD11 (ankyrin repeat domain 11)
- YBX1 (Y-box binding protein 1)
- RAD21 (RAD21 cohesin complex component)
- FMNL2 (formin like 2)
- TFPI2 (tissue factor pathway inhibitor 2)
- TBL1XR1 (TBL1X/Y related 1)
- MT2A (metallothionein 2A)
- NEDD4L (NEDD4 like E3 ubiquitin protein ligase)
- KDM3A (lysine demethylase 3A)
- USP3 (ubiquitin specific peptidase 3)
- HSP90B1 (heat shock protein 90 beta family member 1)
- APP (amyloid beta precursor protein)
- IER3 (immediate early response 3)
- PAWR (pro-apoptotic WT1 regulator)
- CYRIB (CYFIP related Rac1 interactor B)
- RPL4 (ribosomal protein L4)
- ACTG1 (actin gamma 1)
- PPP2R2A (protein phosphatase 2 regulatory subunit Balpha)
- SMURF2 (SMAD specific E3 ubiquitin protein ligase 2)
- ECT2 (epithelial cell transforming 2)
- RPL36 (ribosomal protein L36)
- FLNB (filamin B)
- RICTOR (RPTOR independent companion of MTOR complex 2)
- EIF3E (eukaryotic translation initiation factor 3 subunit E)
- RHEB (Ras homolog, mTORC1 binding)
- ASAP1 (ArfGAP with SH3 domain, ankyrin repeat and PH domain 1)
- ANKRD28 (ankyrin repeat domain 28)
- RPS25 (ribosomal protein S25)
- CSGALNACT1 (chondroitin sulfate N-acetylgalactosaminyltransferase 1)
- RCC1 (regulator of chromosome condensation 1)
- SVIL (supervillin)
- HDAC9 (histone deacetylase 9)
- UTRN (utrophin)
- CNOT1 (CCR4-NOT transcription complex subunit 1)
- RPS21 (ribosomal protein S21)
- PDE8A (phosphodiesterase 8A)
- SLC7A11 (solute carrier family 7 member 11)
- PRKDC (protein kinase, DNA-activated, catalytic subunit)
- HNRNPH1 (heterogeneous nuclear ribonucleoprotein H1)
- LOC112694756 (uncharaterized LOC112694756)
- ARHGEF28 (Rho guanine nucleotide exchange factor 28)
- MAP4K5 (mitogen-activated protein kinase kinase kinase kinase 5)
- DYRK1A (dual specificity tyrosine phosphorylation regulated kinase 1A)
- MBNL1 (muscleblind like splicing regulator 1)
- ERO1A (endoplasmic reticulum oxidoreductase 1 alpha)
- EWSR1 (EWS RNA binding protein 1)
- S100A10 (S100 calcium binding protein A10)
- GNAS (GNAS complex locus)
- GPRC5A (G protein-coupled receptor class C group 5 member A)
- PUM2 (pumilio RNA binding family member 2)
- ACACA (acetyl-CoA carboxylase alpha)
- RPS5 (ribosomal protein S5)
- SIK3 (SIK family kinase 3)
- CFAP73 (cilia and flagella associated protein 73)
- ASH1L (ASH1 like histone lysine methyltransferase)
- NTN4 (netrin 4)
- ANXA2 (annexin A2)
- SMAD2 (SMAD family member 2)
- GRAMD1B (GRAM domain containing 1B)
- PM20D1 (peptidase M20 domain containing 1)
- MARCHF7 (membrane associated ring-CH-type finger 7)
- CHD9 (chromodomain helicase DNA binding protein 9)
- RPS29 (ribosomal protein S29)
- RPS19 (ribosomal protein S19)
- HIF1A (hypoxia inducible factor 1 subunit alpha)
- RPLP1 (ribosomal protein lateral stalk subunit P1)
- UGCG (UDP-glucose ceramide glucosyltransferase)

Set: Canagliflozin (hemihydrate)_NCI-H2030
Canagliflozin (hemihydrate) perturbation in NCI-H2030 cell line (Tahoe Therapeutics)
